MGS1326 Murine left ventricle E14p5 v newborn GSE51483
Mus musculus, Enrichr library SysMyo Muscle Gene Sets

Study: GSE51483
Set type: genes differentially expressed in disease samples or models against controls
Resource: http://sys-myo.rhcloud.com/

Down-regulated or lower (180):
9630013D21Rik, Abca8a, Acaa2, Acadl, Acadvl, Acot1, Acot2, Acot7, Acsl1, Acss1, Afap1l2, Agpat3, Alas1, Aldh9a1, Ampd3, Angptl4, Ank1, Apbb1, Aqp7, Asrgl1, AW112010, Bgn, Bmp4, Bsg, C1qtnf2,
C1qtnf9, Ca4, Cat, Cd109, Cd151, Cd34, Cdc42ep1, Chkb, Chpt1, Cidea, Ckmt2, Cldn5, Colec11, Coq10a, Cox6b2, Cpt1a, Cpt2, Crlf2, Ctsb, Dbi, Dct, Decr1, Dhrs3, Dhrs4, Doc2g,
Gpt, Ech1, Eci1, Eci2, Ehd4, Endou, Enho, Ephb1, Ephx2, Etfdh, Fam174b, Fap, Fblim1, Fbp2, Fgf1, Fgf16, Fitm2, Fkbp10, Fndc5, Fxyd6, Gimap4, GM15440, Gm43672, Gpd1, Gpihbp1,
Gpt2, H2bc4, H4c8, Hadh, Hadha, Hhatl, Hibch, Hmgcs2, Hrc, Hsdl2, Hspb6, Htra1, Igfbp7, Il17d, Itga7, Jam2, Kcnb1, Kcnk2, Klhdc8a, Lactb, Lama2, Limch1, Lrg1, Lrrc39, Lrrc3b,
Lrtm1, Lum, Lxn, Lynx1, Mb, Me3, Mettl9, Mfap4, Mfap5, Mgll, Mlycd, Pfn2, Msrb1, Nnmt, Nol3, Npy, Nrep, Ogn, Palmd, Paqr9, Parm1, Parp3, Pcolce2, Pdk4, Pdlim4,
Pex11a, Phf11d, Plbd1, Plcg2, Plin5, Plpp1, Prkab1, Prxl2b, Psmb8, Psmb9, Qpct, Rai2, Rap1gap2, Reep5, Retsat, Rflnb, Rgcc, Rgs5, Rilp, Rnf144a, Robo4, Rpl3l, Rxrg, S100a16, Cd36,
Septin4, Sertad4, Sgca, Sgcb, Sgcg, Slc25a20, Slc25a34, Slc47a1, Smad1, Smco1, Smtn, Stap2, Steap4, Syngr1, Synpo, Syt7, Tcap, Me1, Tesc, Tmem53, Tmem64, Tmem86a, Tnfaip2, Tuba4a, Tuba8,
Twf2, Txnip, Ucp2, Ucp3, Yipf7
